# BRD-K85901675

Organism: Homo sapiens
Source: Harmonizome dataset LINCS L1000 CMAP Chemical Perturbation Consensus Signatures
Set type: small molecule perturbation
Association: gene-small molecule associations by differential expression of gene following small molecule perturbation
Measurement: gene expression by L1000 assay

Increased expression (233):
COQ3 GEMIN2 GINS1 GTPBP8 MRPS7 NDUFB5 ZNF226 SNRPD1 MRPL58 LSM6 NUP37 PRKAG1 METTL5 OSGEP ANAPC10 OSGEPL1 UEVLD TIMM8B DNAJC24 SLC27A5 PSMC6 RXYLT1 HAUS4 MRPS33 KLF5
EXOSC8 NFU1 ALG5 SKIC8 FGGY GINS2 STAMBP MED28 SMARCE1 BOLA1 CYP2A13 MYCBP PPIC IFT52 DUS4L COPS4 ZC2HC1A QRSL1 TMEM106B RCN2 CD58 MRPS31 NDUFAB1 POP4 DCTPP1
S1PR4 IL10RB CRADD ABHD11 HPF1 TIPRL GTF2A2 RSRC1 RPL26L1 POLR3K TSPAN31 CAPZA2 LYRM2 POGLUT2 CIAO1 LARP7 CBX8 SNRPB2 XPA MNAT1 CNIH1 B4GAT1 CASP4 MAD2L1 DECR1
LYRM9 COXFA4 CDKN3 GEMIN6 CRYZL1 ARL4A RBX1 HOXA10 MRPS28 WARS2 GTF2H5 PPA2 MTCL2 USE1 PCID2 MAGOHB TRMO ITPA TMEM14B PARD6A MKS1 PFDN4 TIA1 ZNHIT3 EEF1E1
PYCR3 NTAQ1 ERH TM2D1 DPH5 WSB1 RPP14 AASDHPPT TMBIM4 KIF25 VAPB SEC23A MRPL13 MTCH2 DSPP LSM2 FKBP3 NIF3L1 TINF2 KRR1 ITGAE DPM1 FASTKD3 MRPL11 RMDN1
C11orf58 COMMD10 EXOSC2 RBMX2 SDHD CENPX ARL2BP RFC4 ZNF277 DNAJC15 GPR35 ZFAND1 NUDT6 MRPL35 EXOSC9 NDUFS4 CARD14 MAGOH THOC7 HNMT GNG10 USP14 PMPCB NXT1 COA1
UBE2I CLUL1 HNF4A C1D NABP2 ATP5MC3 TPRKB PSMA7 ATP5F1E RMI1 HEMK1 PAX2 GABRA1 UMPS TEX30 RNF141 OXSM SLC50A1 LIN7B RBM3 CRYZ COMMD8 RWDD1 EVI2A NSUN3
PKD1L1-AS1 ELP4 IGFBP3 ARF5 DMAC2L PSMB7 BRD3OS PUS3 GMFG CLEC7A EMC8 MRPL19 CRBN STOML2 SYNDIG1 PCDHGA10 DCK AMZ2 PAK1IP1 TEDC2 ATP5PO LYRM4 DSCC1 NSA2 TIMM10
MRPL52 FAABTP ARMC1 MRTO4 CHCHD2 PSMA2 MRS2 PDE9A GIN1 IGFLR1 MRAS MOCS2 POLE2 CTLA4 CARHSP1 MYO19 UQCRC2 MPHOSPH6 IER3IP1 RPA3 POFUT1 SUCLA2 SLFN12 ACTR10 MCTS1
VIPR2 DYRK4 MRPL42 NUP54 FUT2 PNO1 GFUS ATXN7L1

Decreased expression (174):
VCL EPRS1 SEC31A IQGAP1 PLOD3 SQSTM1 USP9X PPME1 ARF1 GRN ZRSR2 ZZEF1 ADAR PSIP1 TRIM24 ZMIZ1 JAK1 DDX24 USP12P1 NXF1 AP3D1 SYNE2 ELOA ZFAND5 RNF10
PTBP1 KLF8 CRKL BTAF1 ADIPOR2 UBA1 PIP4K2A SCAMP3 PTTG1IP SLC9A1 GNRH1 RAP2B HLA-B FAM53C ADAMTS1 CUL3 UBR4 HNRNPAB EP400 IRF1 MKNK2 CYLD DRD3 HECTD3 AFF1
ZC3H11A INPP5K RAPGEF2 ATP5F1B INSR SF3B3 OVGP1 MYO9A HK1 SH3BP5 GALNT10 TAP1 TMBIM6 RANBP2 HNRNPM SLC38A10 MAN2A1 HMBOX1 TNFAIP3 HLA-C GRB10 LRAT RUBCN DUSP5 XBP1
IST1 PLEKHM1 ANK3 PABPC4 KLHL21 CPSF6 MTCH1 RELA WAPL RERE RBPMS MARCHF8 NUCLEOLIN CSRNP2 ARHGAP17 ATG2B RGS16 DPYSL2 KAT7 TNKS DIAPH1 PIAS4 CEP85 SLC17A1 ASIC3
LPAR3 NR4A1 WARS1 TRIP12 SLC16A2 LONP1 WDTC1 ITGA9 RUSC1 MSN PRKN NONO L1TD1 TAPBP ZIC3 DMWD MLEC GSPT1 PMEL PABPC3 ARID5B HEXIM1 HLA-DQA1 PCYT1B KIF2C
EEF2 HNRNPA1 EFNB2 TRIB1 ATG13 MAP4K4 STAU1 HLA-F TBC1D4 APC ITSN2 DNAJB2 SLAMF1 KDM5A NFE2L1 NOP2 NCSTN DVL3 CEMIP2 TMPRSS15 TSPAN7 CRY2 BHLHE40 C2CD3 ICE1
SLC25A44 CRYBG1 SORL1 EDNRB PRDM14 MKRN1 EGF SPAG9 NPIPA1 FSTL1 MBD1 DNMT3B KLHL18 WDR37 SIRT1 CYB5R2 SMPDL3B GLA TIAM1 PITRM1 KPNA6 SMURF1 SSH1 FAF2
